Organism: Homo sapiens
Source: Enrichr library RNAseq Automatic GEO Signatures Human
Set type: genes differentially expressed between conditions of a GEO RNA-seq study

Up-regulated or higher (250):
A2M, AC009133.22, AC013461.1, ACTG2, ADAM12, ADAM19, ADAM9, ADAMTS1, ADCY7, AKR1C2, AKR1C3, AMD1, ANKRD18B, ANKRD29, ANLN, ANP32E, ANXA8L1, APBB1IP, APCDD1L, ARHGAP11A, ARHGAP18, ARL6IP6, ARMCX2, ASPM, AURKA,
BAMBI, BDKRB1, BUB1, BUB1B, BZW1P2, CAND2, CCNA2, CD44, CDCA2, CENPE, CENPF, CENPK, CENPN, CHRM2, CIP2A, CKAP2L, CLDN11, CMBL, CPA3, CPED1, CRYBG1, CSE1L, CTHRC1, CYP2S1, DDIAS,
DEPDC1, DIAPH3, DRD1, DUSP5, DUSP6, E2F7, ENAH, EPB41L3, EPHA4, EPHB2, EPS8, ERCC6, ERI1, ERRFI1, FAM107B, FANCD2, FERMT2, FGF5, FGF7, FHL2, FKBP5, FOCAD, FOXF1, FZD6, GABARAPL1,
GAREM2, GATA3, GBP2, GBP4, GINS4, GLIPR1, GLRX, GOLIM4, GPAT2, GRAMD1C, HACD2, HELLS, HGF, HHEX, HIP1, HMGA2, HNMT, ID3, IGF2, IGFBP5, IHO1, IL13RA2, IL6R, ITGA2, ITGBL1,
KCNE4, KCNMA1, KCNN2, KIF11, KIF14, KIF15, KIF18A, KIF23, KLF10, KRT18, KRT7, LACTB, LDB2, LGALS3BP, LHX9, LIF, LIMCH1, LMNB1, LOC102723475, LPAR3, LPAR6, LRRC1, LTBP2, MALL, MAP3K14,
MAP3K5, MAPK8, MBOAT1, MCAM, MCM10, MCM4, MECOM, MET, MGARP, MICU3, MITF, MKI67, MLLT11, MMP1, MSH2, NCAPG, NCAPG2, NCAPH, NCOA7, NDC1, NEDD4L, NET1, NHSL1, NLGN1, NLN,
NMT2, NOTCH3, NR2F1, NR2F2, NUF2, NUP160, OLR1, OSBPL10, OTULINL, PAPSS2, PAWR, PCDHB3, PCDHGA11, PCDHGB4, PDE1C, PDE5A, PHTF2, PITX1, PITX2, PLEKHA6, PLK4, PM20D2, POSTN, PPARG, PRKCI,
PROB1, PRR11, PRXL2A, PSG1, PTPRQ, RAB7B, RACGAP1, RAD18, RALGPS2, RARB, RFC3, RHOBTB3, RIN2, RP11-443P15.2, RP11-686D22.7, RTTN, RUNX2, S1PR5, SAMD11, SBSPON, SCD5, SCN9A, SCUBE3, SFRP1, SH3GL2,
SHCBP1, SLC20A1, SLC38A2, SLC38A4, SLC6A6, SLC7A11, SLFN12, SMAD9, SMC2, SMS, SNAI1, SNAI2, SNED1, SOX11, SPDL1, SPECC1, SSX2IP, STAM, SYDE2, SYNE2, SYNJ2, SYNM, SYTL5, TAFA5, TAGLN3,
TFAP2A, TLR4, TM4SF1, TMEM164, TMPO, TMTC1, TOPBP1, TRHDE, TRIB2, TRIM16L, TRMT9B, TRO, TSPOAP1, TTC8, TTK, TXNRD1, UBASH3B, UGDH, UHRF1, USP32P2, VAT1L, WNT2, ZIC1, ZNF804A, ZWILCH

Down-regulated or lower (250):
SELENOP PHYHD1 CIB2 GRID1 NUDT18 TWIST1 PRDX5 FBXO2 H2AC6 P2RX5 IRF6 MT1F KCNK2 PLPPR3 FAM117A TSPAN11 ALS2CL ASS1 SERPING1 LGMN CPZ COL16A1 COLEC12 MYL5 MEGF6
IDUA KRT81 STMN2 KRT34 EFHD1 LRRC15 JCHAIN RELB SAA4 HLA-C EPHB3 CHCHD10 DPP7 HSD17B14 SAA2 PODNL1 LIMS2 MMP11 SATB1 RSPO4 CAPN3 EPHB6 OLFM1 PTGIR BACE2
ASB5 CSDC2 CDA FAM167B GALNT14 SPINT2 HLA-B H2BC21 PBXIP1 ATP2A3 ADGRB2 CFB HOXC10 CYGB IL32 MAPT GAS6 HOXC6 IRX5 LHX8 LDOC1 FMO4 CTSH FAM110B KRT19
MARK1 SOD3 EMB KRTAP2-3 FNDC4 MXD4 FABP3 WFDC1 CTSF ACP5 MRGPRF KRT33B C1QTNF5 CLUL1 HAND2 RCAN2 SEZ6L2 ATXN7L2 NDRG1 TMEM119 MMP3 FXYD1 MYO1D MUC1 CCL8
FMOD KCNIP3 CDC42EP5 SLC39A8 SHC3 IFITM3 GAA AMPH CHST15 IGFBP4 ZNF219 SDK1 SLC67A1 HTRA3 RP9P FIBCD1 CPA4 SGCD CTSD NOXA1 SPON2 DHCR7 FAM78A IGDCC4 TM7SF2
TCEA2 ABI3 RUNX3 CNN1 TNFAIP2 CTF1 OLFM2 HLA-E SDSL KIAA0408 ARID5A PRELP PTH1R STAC PTGFRN LRRC32 CYP7B1 ALDOC SELENOM GCNT1 ADAMTS7 FUCA1 EMILIN2 SLC8B1 NRP2
BMPER STRA6 GDPD5 GSTO2 TMEM255B EPDR1 ACKR4 RP11-295K3.1 SLC2A6 MAP1LC3A DOCK8 IRX6 ADM NTNG1 HLA-F TGFBR3L TRAPPC6A ITGA11 C1QTNF1 H2AJ RFLNA HSPB3 RGN CPT1B TMEM132A
ARHGEF4 BBC3 HLA-A GHDC TWIST2 SNTA1 NUPR1 C1R DDIT4 KRTAP1-5 FHOD3 SLC25A23 RUBCNL PDPN FCGRT IFI30 SH3GL1P3 UCP2 ASB13 MAPK8IP2 CXCL12 GRN H3C10 P4HA3 IGFBP6
COL5A3 CRIP1 CD40 LRATD1 SLC1A4 KCNJ8 APCDD1 KIF26A RARRES2 PADI2 P2RX4 CYP26B1 SERINC2 CACNA1A IFI6 PMEPA1 TACSTD2 SLC7A5 SACK1H CTNS CYP27A1 ANKRD2 PDGFA VSIR MMP2
TBX4 PCBP3 SESN2 C3 ELFN1 QPRT FEZ1 ADAMTS14 LCP1 STC2 SERPINF1 NFATC4 STARD10 SAA1 VAX2 MAF ISLR HTRA1 CPNE8 INHBE CCDC188 DMKN PLEKHG4B NTF3 SLC38A5

Gene list: 1K27 Nhej Antagonizing Fancd2 GSE98768 2
Study: GSE98768
